Organism: Homo sapiens
Source: Harmonizome dataset Tahoe Therapeutics Tahoe 100M Perturbation Atlas
Set type: drug perturbation
Association: gene-drug perturbation associations by differential expression of gene following drug perturbation
Measurement: gene expression by RNA-seq

Increased expression (100):
- HSP90AA1 (heat shock protein 90 alpha family class A member 1)
- SLC12A2 (solute carrier family 12 member 2)
- HSP90B1 (heat shock protein 90 beta family member 1)
- PTMA (prothymosin alpha)
- ATP1B1 (ATPase Na+/K+ transporting subunit beta 1)
- MYO1E (myosin IE)
- LMO7 (LIM domain 7)
- LDHA (lactate dehydrogenase A)
- HSP90AB1 (heat shock protein 90 alpha family class B member 1)
- EXT1 (exostosin glycosyltransferase 1)
- TPT1 (tumor protein, translationally-controlled 1)
- RPS12 (ribosomal protein S12)
- LGR4 (leucine rich repeat containing G protein-coupled receptor 4)
- ZC3HAV1 (zinc finger CCCH-type containing, antiviral 1)
- NEBL (nebulette)
- FTH1 (ferritin heavy chain 1)
- RPS8 (ribosomal protein S8)
- PDIA3 (protein disulfide isomerase family A member 3)
- ENO1 (enolase 1)
- CEACAM5 (CEA cell adhesion molecule 5)
- ALCAM (activated leukocyte cell adhesion molecule)
- SPTBN1 (spectrin beta, non-erythrocytic 1)
- B2M (beta-2-microglobulin)
- KRT18 (keratin 18)
- SOX9 (SRY-box transcription factor 9)
- UNC13B (unc-13 homolog B)
- CALM1 (calmodulin 1)
- HSPA8 (heat shock protein family A (Hsp70) member 8)
- ARIH1 (ariadne RBR E3 ubiquitin protein ligase 1)
- MUC13 (mucin 13, cell surface associated)
- PDZD8 (PDZ domain containing 8)
- MARCHF3 (membrane associated ring-CH-type finger 3)
- TGFBR3 (transforming growth factor beta receptor 3)
- PARD3B (par-3 family cell polarity regulator beta)
- MT2A (metallothionein 2A)
- AFF1 (ALF transcription elongation factor 1)
- KCNK1 (potassium two pore domain channel subfamily K member 1)
- ARL6IP1 (ARL6 interacting reticulophagy regulator 1)
- SIK3 (SIK family kinase 3)
- CLCN3 (Cl-/H+ antiporter 3)
- YWHAZ (tyrosine 3-monooxygenase/tryptophan 5-monooxygenase activation protein zeta)
- ARHGAP21 (Rho GTPase activating protein 21)
- KLF5 (KLF transcription factor 5)
- CRY1 (cryptochrome circadian regulator 1)
- DSPP (dentin sialophosphoprotein)
- LOC102724023 (glutamine amidotransferase class 1 domain containing 3B)
- BZW1 (basic leucine zipper and W2 domains 1)
- GAREM1 (GRB2 associated regulator of MAPK1 subtype 1)
- ISG15 (ISG15 ubiquitin like modifier)
- MXI1 (MAX interactor 1, dimerization protein)
- NFAT5 (nuclear factor of activated T cells 5)
- RPS2 (ribosomal protein S2)
- SLC2A13 (solute carrier family 2 member 13)
- UBE2H (ubiquitin conjugating enzyme E2 H)
- IFIT2 (interferon induced protein with tetratricopeptide repeats 2)
- MYO5B (myosin VB)
- RIGI (RNA sensor RIG-I)
- HIVEP2 (HIVEP zinc finger 2)
- RPS7 (ribosomal protein S7)
- TFF1 (trefoil factor 1)
- CLIP2 (CAP-Gly domain containing linker protein 2)
- BNIP3L (BCL2 interacting protein 3 like)
- GFPT1 (glutamine--fructose-6-phosphate transaminase 1)
- CRIM1 (cysteine rich transmembrane BMP regulator 1)
- KLF6 (KLF transcription factor 6)
- CALR (calreticulin)
- FOSB (FosB proto-oncogene, AP-1 transcription factor subunit)
- TTC3 (tetratricopeptide repeat domain 3)
- EREG (epiregulin)
- P4HA1 (prolyl 4-hydroxylase subunit alpha 1)
- MT1E (metallothionein 1E)
- PTGES3 (prostaglandin E synthase 3)
- GRB10 (growth factor receptor bound protein 10)
- MUC17 (mucin 17, cell surface associated)
- SSR1 (signal sequence receptor subunit 1)
- SYNE2 (spectrin repeat containing nuclear envelope protein 2)
- NUCB2 (nucleobindin 2)
- RPLP0 (ribosomal protein lateral stalk subunit P0)
- OASL (2'-5'-oligoadenylate synthetase like)
- ZSWIM6 (zinc finger SWIM-type containing 6)
- ZFP36L2 (ZFP36 like 2 zinc finger CCCH-type)
- MBNL1 (muscleblind like splicing regulator 1)
- TPI1 (triosephosphate isomerase 1)
- RPL18 (ribosomal protein L18)
- RPL7 (ribosomal protein L7)
- ATP2B1 (ATPase plasma membrane Ca2+ transporting 1)
- MED13 (mediator complex subunit 13)
- ERO1A (endoplasmic reticulum oxidoreductase 1 alpha)
- PLCB1 (phospholipase C beta 1)
- TUBA1B (tubulin alpha 1b)
- MLEC (malectin)
- TMC5 (transmembrane channel like 5)
- PPP1R15A (protein phosphatase 1 regulatory subunit 15A)
- RC3H1 (ring finger and CCCH-type domains 1)
- RACK1 (receptor for activated C kinase 1)
- SQSTM1 (sequestosome 1)
- FNDC3A (fibronectin type III domain containing 3A)
- RPL26 (ribosomal protein L26)
- PELI1 (pellino E3 ubiquitin protein ligase 1)
- IRF2BP2 (interferon regulatory factor 2 binding protein 2)

Decreased expression (100):
- GAPDH (glyceraldehyde-3-phosphate dehydrogenase)
- NPSR1 (neuropeptide S receptor 1)
- CEMIP (cell migration inducing hyaluronidase 1)
- TNS4 (tensin 4)
- NALF1 (NALCN channel auxiliary factor 1)
- NDRG1 (N-myc downstream regulated 1)
- SLC7A11 (solute carrier family 7 member 11)
- AHNAK (AHNAK nucleoprotein)
- VCL (vinculin)
- FLNB (filamin B)
- ANTXR2 (ANTXR cell adhesion molecule 2)
- RPL35A (ribosomal protein L35a)
- RNF43 (ring finger protein 43)
- GREB1L (GREB1 like retinoic acid receptor coactivator)
- PABPC1 (poly(A) binding protein cytoplasmic 1)
- GRIN2B (glutamate ionotropic receptor NMDA type subunit 2B)
- GPRC5A (G protein-coupled receptor class C group 5 member A)
- H1-0 (H1.0 linker histone)
- MDM2 (MDM2 proto-oncogene)
- ACTN4 (actinin alpha 4)
- TMSB10 (thymosin beta 10)
- PIGR (polymeric immunoglobulin receptor)
- GPHN (gephyrin)
- ITGA6 (integrin subunit alpha 6)
- MAML2 (mastermind like transcriptional coactivator 2)
- PNISR (PNN interacting serine and arginine rich protein)
- EGR1 (early growth response 1)
- ACTG1 (actin gamma 1)
- ANXA2 (annexin A2)
- CALB1 (calbindin 1)
- ASPH (aspartate beta-hydroxylase)
- RBM39 (RNA binding motif protein 39)
- MGAT5 (alpha-1,6-mannosylglycoprotein 6-beta-N-acetylglucosaminyltransferase)
- ATP5F1B (ATP synthase F1 subunit beta)
- LUC7L3 (LUC7 like 3 pre-mRNA splicing factor)
- NCOR1 (nuclear receptor corepressor 1)
- SCD (stearoyl-CoA desaturase)
- POTEF (POTE ankyrin domain family member F)
- IMMP2L (inner mitochondrial membrane peptidase subunit 2)
- THSD4 (thrombospondin type 1 domain containing 4)
- RPL11 (ribosomal protein L11)
- ATF4 (activating transcription factor 4)
- MUC6 (mucin 6, oligomeric mucus/gel-forming (gene/pseudogene))
- SLC35F3 (solute carrier family 35 member F3)
- CADPS (calcium dependent secretion activator)
- RPS6 (ribosomal protein S6)
- DENND1A (DENN domain containing 1A)
- MYH9 (myosin heavy chain 9)
- LAMA4 (laminin subunit alpha 4)
- EIF1 (eukaryotic translation initiation factor 1)
- EHBP1 (EH domain binding protein 1)
- LRBA (LPS responsive beige-like anchor protein)
- TRIO (trio Rho guanine nucleotide exchange factor)
- EEF2 (eukaryotic translation elongation factor 2)
- TBC1D22A (TBC1 domain family member 22A)
- RIN2 (Ras and Rab interactor 2)
- BIRC6 (baculoviral IAP repeat containing 6)
- RPS23 (ribosomal protein S23)
- HMGA1 (high mobility group AT-hook 1)
- MSI2 (musashi RNA binding protein 2)
- FERMT1 (FERM domain containing kindlin 1)
- YBX1 (Y-box binding protein 1)
- ITGB4 (integrin subunit beta 4)
- HNRNPA1 (heterogeneous nuclear ribonucleoprotein A1)
- KRT8 (keratin 8)
- RBM25 (RNA binding motif protein 25)
- TAF1D (TATA-box binding protein associated factor, RNA polymerase I subunit D)
- ONECUT3 (one cut homeobox 3)
- VMP1 (vacuole membrane protein 1)
- ANKRD10 (ankyrin repeat domain 10)
- MICAL2 (microtubule associated monooxygenase, calponin and LIM domain containing 2)
- LOC112694756 (uncharaterized LOC112694756)
- GSK3B (glycogen synthase kinase 3 beta)
- RAD51B (RAD51 paralog B)
- INSIG1 (insulin induced gene 1)
- ARHGAP32 (Rho GTPase activating protein 32)
- RPS29 (ribosomal protein S29)
- EIF4A2 (eukaryotic translation initiation factor 4A2)
- AGAP1 (ArfGAP with GTPase domain, ankyrin repeat and PH domain 1)
- SETD5 (SET domain containing 5)
- VDR (vitamin D receptor)
- FAF1 (Fas associated factor 1)
- MED13L (mediator complex subunit 13L)
- TXNRD1 (thioredoxin reductase 1)
- HNRNPA2B1 (heterogeneous nuclear ribonucleoprotein A2/B1)
- SPRED2 (sprouty related EVH1 domain containing 2)
- SLC2A1 (solute carrier family 2 member 1)
- RPL34 (ribosomal protein L34)
- LRCH1 (leucine rich repeats and calponin homology domain containing 1)
- AP2B1 (adaptor related protein complex 2 subunit beta 1)
- BCL2L1 (BCL2 like 1)
- SREBF2 (sterol regulatory element binding transcription factor 2)
- RBCK1 (RANBP2-type and C3HC4-type zinc finger containing 1)
- SERPINB1 (serpin family B member 1)
- TMEM135 (transmembrane protein 135)
- RPS19 (ribosomal protein S19)
- TAS2R14 (taste 2 receptor member 14)
- MON2 (MON2 regulator of endosome-to-Golgi trafficking)
- FHIT (fragile histidine triad diadenosine triphosphatase)
- KLF3 (KLF transcription factor 3)

Gene set: Everolimus_LS 180
Everolimus perturbation in LS 180 cell line (Tahoe Therapeutics)
